Organism: Rattus norvegicus
Source: Enrichr library DrugMatrix
Set type: genes differentially expressed in rat or human cells and tissues after a compound
Resource: https://ntp.niehs.nih.gov/drugmatrix/

Up-regulated or higher (312):
Hacl1, Vps25, Mtss1, Ube2v2, Sdcbp, Fmo1, Psma2, Papolb, Ephx1, Upb1, Akr1a1, Calm2, Plpbp, Arf4, Gjb1, Cept1, Cstb, Apoa2, Mrps33, Ldhal1, Prdx1, As3mt, Lrp11, Cldn3, Banf1,
Akr7a3, UGT1A6, Ugt2b15, Ephx2, Ube2g2, Itih3, Itih4, Akap4, Col4a1, Hprt1, Rpl10, Xylb, Npc2, Ppcs, Aif1, Cfap20, Cfi, Ywhah, Osbpl9, Acsm2, Serpina7, Akr1d1, Dcxr, Itm2c, Mpc1,
Tat, Sds, Alad, Rbbp7, Snw1, Trir, Slc10a1, Ctsl, Snrpb, Zfp36, Bsg, Timm23, Otc, Enpp2, Sub1, Rsl1d1, Gnmt, Guk1, Decr1, Pgam1, Pcbp1, LOC498277, Fabp1, Ctla2a, Proc,
Vps29, C5l1, F10, Cyp2c22, Wbp1l, Macroh2a1, Inmt, Serpind1, Mrps31, Klf15, Rps3a, Nipsnap3a, Tpt1, Ndufb11, Cdo1, Minpp1, Epcam, Ahcy, Vmp1, Tor1aip1, Sephs2, Chmp5, Atp6v1f, Degs1, Tgoln2,
Plac8, Myo1b, Tarbp2, Ppp2r5e, Slc6a13, Ap2m1, Ivns1abp, Slc2a2, Lamtor2, Nt5e, Dnaja2, Btf3, Bcas2, Enc1, Asgr1, Slc37a4, Cyp2e1, Cyp1a2, Cyp2c11, Jade1, Polg, Tsc22d3, Fkbp5, Clta, Ethe1,
Yipf5, Slc25a25, Nedd8, Emc3, Popdc2, C1qbp, Cd63, Psma6, Sec11a, Ugdh, Apoa1, Rpl23, Zfp354a, Mfsd2a, Pon2, Hacd2, Tsku, Slc3a2, SULT1C1, Fh, Cp, Hadh, Eif4ebp1, Pemt, RGD1563521,
Zfand6, Nit2, Cxcl1, C1qb, C2, Tspan12, Herpud1, Klf9, Ninj1, Mrpl43, Wdr12, Polg2, Ctss, Fkbp1a, Clec4f, Hnrnpk, C1qc, Spp2, Tceal8, Use1, Ca3, Nob1, Cd74, Cyp3a23-3a1, Hsd17b2,
Mtarc2, Hp, Zeb1, Asgr2, Klkb1, Pkdcc, Ppp2ca, Jkamp, Grpel1, Rps5, Tmem14c, Fcf1, Ces1c, Lipc, Cela1, Usf2, Rheb, Il6r, Pabir1, Churc1, Nr0b2, Ccl6, Scp2, RT1-Da, Fmo5,
Serpina3n, Pbld1, Gstm1, C4bpb, Pkp2, Cpb2, Fcgrt, Tnf, Ibsp, Zfp189, Rraga, Pdcd6ip, Isca2, Bri3, Pxmp4, Pigu, Rps8, Cyp2c6, Sult1b1, Tm4sf4, Cpt1a, Cox7a2l, Pnpla2, Lrpprc, Hibadh,
Snx5, Psme1, Retreg1, Cdv3l1, Ube2b, Nme2, Snrpel1, Rps6, Cltc, Rmi1, Stat3, Ang, Capn6, Tmem11, Cyp7a1, Apoc1, Pdlim1, Txndc15, Cyb5a, Rbp1, Icam1, Map2k5, Rpl6, Pacc1, Vdac3,
Urod, Avpr1a, Stradb, Gdf15, Adtrp, Akr1c14, Sar1b, Nedd4l, Fam98a, Ugp2, Abcb11, Tnfsf12, Ppm1b, Mgst1, Glyatl2, Dpys, Arl8b, Txnip, Gch1, Lyve1, Vtn, Apoe, Serpina10, CES5, Mat1a,
Csnk1d, Fmo3, Nupr1, Cr1l, Mrpl17, Rab11a, Pigr, Srd5a2, Cdc42, Dhtkd1, Lyplal1, Atp5pb, Nudt4, Lurap1l, RGD1564906, Gchfr, Farsb, Dsp, Sccpdh, Sult1e1, Ghdc, Gsta2, Hmgn1, Havcr1, Sod1,
Fabp7, Sparc, Lypla2, Pgcka1, Cib1, Apoa5, Apcs, Zc3h15-ps3, Slc38a2, Fads1, Ppp3r1, Dusp11

Down-regulated or lower (288):
Abcc6, Abt1, Abtb2, Acaa2, Acadl, Acadm, Acadvl, Acly, Acox2, Acp2, Acsl1, Acsl4, Acss2, Adh1c, Adhfe1, Adi1, Agpat2, Akr1c3, Alb, Aldh3a2, Aldh6a1, Amfr, Aox1, Araf, Arap1,
Arhgef19, Atp5f1c, Atp5mc1, Atp5mc3, Atp5po, Atp6v0b, Azgp1, Baat, Babam2, Bckdhb, Bkgd, C13h1orf115, C17h6orf62-ps1, C18h18orf32, C3, C4bpa, C9, Canx, Cavin3, Cbs, Ccdc126, Ccz1, Cd302, Cd99l2, Cdc50a,
Cdh1, Ciao2a, Cideb, Clp1, Clpx, Cmbl, Cmtr1, Coa5, Col18a1, Commd6, Comt, Cops9, Copz1, Cox5a, Cox7b, Cpeb4, Creg1, Csrp1, Ctdsp1, Cth, Cul3, Cxcl12, Cxxc5, Cyp2a2, Cyp2f4,
Cyp3a18, Cyp4f6, Dab2ip, Dcaf4, Ddc, Dgat2, Dhx38, Diaph1, Dis3l, Dnaaf9, Dnajc15, Dusp2, Ebp, Echdc2, Eci3, Eef1b2, Ehhadh, Ei24, Eif5, Emc2, Enpp3, Erlin1, Etfb, Fahd1, Fam120a,
Fasn, Fbxo9, Fbxw5, Fetub, Fth1, G0s2, G6pc1, Gbe1, Gc, Gclm, Glul, Gsap, Gstt3, Gtf2b, Gucy1b2, Hal, Hand1, Hao2, Helz2, Hmgcs1, Hnrnpm, Hpn, Hrg, Hrk, Hsd17b6,
HSD3B, Hsd3b7, Hspa5, Hspa8, Hspe1, Imp3, Inhbe, Insig2, Kank1, Kat2b, Kdelr1, Khk, Lamp1, Larp4b, Lhpp, LOC100125365, LOC120101643, LOC302085, Lrp1, Lsm14a, Mal2, Manf, Mavs, Mcee, Mgat4b,
Mif, Mocs1, Mpnd, Mrpl15, Mrpl16, Mrpl18, Mrpl28, Mrps23, Mrps7, Mtarc1, Myh9, Napa, Ndufa5, Ndufb8, Ndufs7, Nfe2l2, Nfib, Nfyb, Nit1, Nlgn2, Notch2, Nqo1, Nr1h4, Nrep, Nsdhl,
Oaf, Oas1k, Orm1, Osgin1, Pah, Papss2, Pdia3, Pdia4, Pecr, Pfdn1, Pfdn5, Pgap6, Pgrmc1, Pgrmc2, Phb2, Phlda3, Plbd2, Plg, Pmvk, Pnrc1, Pc, Pon1, Pop5, Ppa1, Ppp1r3c,
Ppp4r2, Prodh1, Prodh2, Prph, Psma5, Psmb3, Psmd2, Psme4, Pts, R3hdm2, Rab38, Rarres2, Rbm8a, Rcbtb2, Rcl1, Rdh10, Retsat, RGD1309362, RGD1561181, RGD1565157, RGD1565889, Rhot1, Rmnd5a, Rnase4, Rnf19a,
Rpl12, Rpl32, Rpl39, Rps17, Rps19, Rrp7a, S100b, Sae1, Samm50, Sc5d, Sdhb, Selenbp1, Selenop, Serpina3c, Serpina3m, Serping1, Sert1, Sf3b2, Shmt2, Slc19a2, Slc22a18, Slc25a30, Slc27a2, Slc46a1, Slc6a18,
Slco2b1, Smim14, Ssr3, St3gal6, Stac3, Sult1a1, Swi5, Tbca, Timm10, Tmbim6, Tmed7, Tmem126a, Tmem150a, Tmem176a, Tmem205, Tmem208, Tmem256, Tmpo, Tmt1a, Tollip, Trap1, Trim5, Trpc4ap, Tsc22d1, Tst,
Tubb4b, Txn1, Ube2l6, Ubl3, Uqcc2, Uso1, Vkorc1, Washc3, Wbp2, Wfdc2, Zfp36l1, Zfp469, Znrf1

Gene list: Lead (II) Acetate-600 mg/kg in Saline-Rat-Liver-5d
